Increased resistance to virus in Huh-7.5.1, Virus: HCoV-229E (Human coronavirus 229E) 0.05 MOI
Homo sapiens, BioGRID ORCS

KO of hit genes results in increased resistance to HCoV-229E

Cells: Huh-7.5.1 (Huh-7 Cell)
Setup: Virus Exposure, 10 Days, Virus: HCoV-229E (Human coronavirus 229E) 0.05 MOI
Phenotype: response to virus
Library: GECKO v2 (CRISPRn, knockout, Cas9)
Format: Pool, positive selection
Genes scored: 20915
Analysis: MaGeCK
Hit criterion: Score.1 (MaGeCK Score) < 0.005
Study: Wang R (2020), PMID 33333024

Hits (595):
ANPEP GPHRA SPNS1 GPHRB NBAS VPS11 RAB7A KEAP1 KDM6A CCZ1B NPC1 VPS16 VPS33A UVRAG TMEM165 RMC1 PIK3R4 VPS18 TMEM41B AMBRA1 COG8 UNC50 CTSL SP1 C19orf25
GNPTAB USE1 MFSD12 FOXP4 NCOR1 CCZ1 M6PR FBXO11 COMMD4 ZNF592 SIRT6 COG3 GSK3B RIC1 SLC30A1 LRCH2 PIAS1 ZNF562 SPG21 WDR81 CDX2 STK11 PIK3C3 NRIP1 MYO18A
XKRY XKRYP7 ARMC3 CASP12 EPB41L4A DNAJA4 COG4 MAP2K4 ARL8B MGAT1 TBL1XR1 TRIB1 MIR4708 RABL3 TMPRSS11D VPS35 WDR91 RRAGB TMEM208 TRIM29 LCOR TOM1 GNRH1 COG6 DHX40
GSPT2 TMEM209 MECP2 CXADR LAIR1 MYT1L GLRX UBASH3B ZNF44 HSPA4 MVB12A FARSA PADI2 CTSA SAR1A CCDC185 OTX1 MAGT1 SLC35E1 NMRK1 TGS1 LDLR RPS6KA3 CERS5 KMT2D
SYTL5 MAN2A1 HPS3 ERO1A GAK RRBP1 NDFIP2 STAU1 GSE1 AKAP6 TMEM221 ZFP42 OR52E2 NUDT11 KTN1 ABCA10 RBSN BECN1 ASB4 LYSET OGDHL ID3 ZDHHC5 SUMO3 RLF
MIR4999 LMBR1L TEX29 SSR3 MBTPS1 ADH7 GET4 NFKB1 MSANTD1 DDAH1 ACTBL2 SLC1A6 RAB6A NXNL1 VMP1 NME9 NUP37 TESC TAS2R13 ADH5 TCEAL2 ZNF280C RAB20 IGLL1 SIN3A
RAB2A RTN4 SLC35B3 ANGPT2 SLC16A5 KRT4 SERPINA10 ANKRD10 ARID3A STK26 HOXC6 RIMKLA TMEM116 PPP2R2A TRAK1 UQCC3 ADAMTS19 ITGB1 PCDHB6 CBL SH3GL2 VPS29 HSD17B2 NXF5 FOXB1
B4GALT5 VPS26A GPRASP3 BPIFB3 ING2 SAP130 CCL25 LOC100533997 LRP2 CDYL2 IFNAR1 TSHZ1 CASP6 HSPA13 PRSS56 MIR921 FEM1A MYBL1 CLRN3 SAP30 MIR1293 SLC5A5 MT4 LIMS2 KRTAP19-4
GRPEL2 N4BP2L1 SCML1 KAT6A SIN3B STAM FAM209B CCDC7 FASTK PCBP1 TENM4 CYP7A1 AFG1L COMMD3-BMI1 TOLLIP ACOT6 STAT2 ANKRD30A CLEC16A ADD2 KRT73 ALG10B GABRA1 OR6C74 IL13RA2
PCDH1 SLC29A1 SELENOI C16orf89 SHISA3 SPSB4 OLIG1 KMT2B COLGALT1 SRCAP-AS1 ZNF878 ATRNL1 KRR1 GCSAM PKN1 SPAG7 DSCR4 SAXO5 ANKRD7 KRTAP19-3 PAPPA FASN LRRC10 OR52N2 CNIH4
LETMD1 PRB1 SLAMF6 GPCPD1 ANKRD45 MRPS23 COG5 NKAIN3 TMEM18 CTTNBP2 BABAM1 SREBF2 PLB1 ARHGAP33 DYRK1A ADAMTS2 CARD10 CCBE1 ZNF497 ZNF439 MSMO1 IRX2-DT TPD52L3 VIM YES1
ASB7 RGS7BP TMPRSS11A ZNF443 ZNF534 COL6A2 DCST2 ABTB3 EMX1 B3GNT3 MIR511 TAF1A IL23R ARHGAP36 CNOT1 ARMCX2 BLOC1S6 SLC6A5 MMEL1 MIR3123 SIX5 ERO1B MIR4746 ZNF354A KAZALD1
BEST2 SLC7A6 ASPG MIR548AV TIAM1 ARHGAP5 GIPC2 PDE4C PON3 OR2M2 DNASE2 FAM177B MIR190B SEC61A1 MED26 FSHR TTC19 CATSPERE TM4SF5 NSD1 CDPF1 SNX8 IGSF5 LRRC14 NTSR2
TMEM106B IRF7 GRIK1 LOXL4 BLTP3B MIR664A CEACAM5 KIF5C SRD5A2 NECAB1 ALG8 ZFP36L2 C15orf61 PIP5K1B CYP51A1 CNIH1 SYNGR3 REN SINHCAF OR5H1 IGSF22 DNAJC1 INSC SEPSECS USP6NL
GPS2 WASHC5 KCTD14 USP42 LPIN2 CTSB CYB5B C19orf67 SHISA2 KRTAP22-2 TSPYL6 FABP3 GSKIP LYSMD1 FAM120B GLUD1 JAML BACH1 NPFFR1 RAB33B DNAJC27 ALOX5 EQTN MFRP BACC1
CLGN TMEM161A HEMGN VAC14 ARHGAP40 CAB39L JAKMIP1 NMU ATXN7L3 ZNF12 ACTN2 ZNF622 DPP4 C1GALT1C1 KCNMA1 PTPRA FAM170A CCT6B PIAS4 LY6S-AS1 CCDC160 ALPI ABCA8 HS1BP3 ART3
GTF2F2 HMGCR PCDHGC5 PCDHGB2 DNAJC5G BMPR1A MTAP MAGEB3 FITM1 ZNF181 MMP20 MIR1301 GALNT16 TNFSF18 DESI2 C18orf32 ENTPD4 MACROD2 SORBS2 HMGXB4 USP45 ACVR2A VPS39 TMEM14EP EYA3
SHD ADGRL2 CDK3 RFTN2 SAMTOR TSLIG2 ADH1B KCNK5 ATXN7 GSG1 CSF3 CIMAP2 HMGCLL1 SLC29A4 ADA SCN8A ADRA1B WBP1L PCSK6 COG2 RPRD2 IVD H4C7 KIDINS220 CAMK2G
PCDHGA3 APBA1 RPS6KA5 SMYD2 PCDHGA11 PCDHGB4 PCDHGA5 PCDHGB6 COA1 ECT2L CXCL10 SSR4 MAP2K7 GJC1 STK10 CCDC110 ELF2 STK40 KCNN3 MEGF8 CDHR5 TAS2R46 ZDHHC13 PLA2G1B OR4C45
HIVEP3 SMC1B RUFY1 NUDCD2 NR2C2 IFI30 PPP1R1C ARID3B MIR23B MSH2 FBXO47 PRR14L CARD17P BICC1 GATAD2B TSLIG3A SNX21 TXNDC17 RD3L GSTCD PPP1CC VAX1 COX6A2 ARHGEF39 PARK7
GJC2 MACROD1 CTBS C5orf47 OR10A6 TRIM42 FOCAD UGP2 EPCAM PSG2 COPS9 CDCA4 LCN9 CEP76 CRISPLD2 KRTDAP IZUMO3 NLGN4Y TSPAN12 PPP1R9B FAM178B MSANTD3 MUC7 GLCE TM9SF2
C5orf52 TEX26 OR7A17 SERTAD1 GALNT12 ZNF789 ZFHX2 NMT1 SLC25A12 CLIC4 JAG1 ARHGAP32 NDST2 FBXO33 SNTN PANK1 RGMA MIR1291 MTFP1 CXCR4 B3GALT2 SHFL GPALPP1 SFI1 YWHAH
SLC35A1 TRAM1 ZNF559-ZNF177 MIR6826 TUBAL3 PABIR3 SNRPN LDHC B3GALT4 CD300LD-AS1 SYNGAP1 TSPY8 MAPK1IP1L CLTRN INPP5K C10orf55 PPM1E FAM199X MIR181A2 ANKIB1 RBMXL3 OMG GCH1 F2RL2 HACD4
KIRREL1 NR2C1 APOL1 RNASE9 YIPF4 ZNF223 ZNF114 ZNF512B MIR8075 ZNF652 NPW HAS1 FABP4 SUPT16H TRAM2 SIX4 TUBA3D HIBCH OTUD7A IKBKG
